# Proglumide_SNU-1

Organism: Homo sapiens
Source: Harmonizome dataset Tahoe Therapeutics Tahoe 100M Perturbation Atlas
Set type: drug perturbation
Association: gene-drug perturbation associations by differential expression of gene following drug perturbation
Measurement: gene expression by RNA-seq

Proglumide perturbation in SNU-1 cell line (Tahoe Therapeutics)

Increased expression (100):
- PTMA (prothymosin alpha)
- HSP90B1 (heat shock protein 90 beta family member 1)
- GBE1 (1,4-alpha-glucan branching enzyme 1)
- PDE4B (phosphodiesterase 4B)
- BNIP3 (BCL2 interacting protein 3)
- GOLGA4 (golgin A4)
- AGAP1 (ArfGAP with GTPase domain, ankyrin repeat and PH domain 1)
- ADAM10 (ADAM metallopeptidase domain 10)
- DLG1 (discs large MAGUK scaffold protein 1)
- EZR (ezrin)
- TXNIP (thioredoxin interacting protein)
- ZEB1 (zinc finger E-box binding homeobox 1)
- CENPF (centromere protein F)
- LDHA (lactate dehydrogenase A)
- TOP2A (DNA topoisomerase II alpha)
- EFNA5 (ephrin A5)
- FLNB (filamin B)
- HSP90AB1 (heat shock protein 90 alpha family class B member 1)
- BNIP3L (BCL2 interacting protein 3 like)
- MKI67 (marker of proliferation Ki-67)
- CACNB4 (calcium voltage-gated channel auxiliary subunit beta 4)
- NFIA (nuclear factor I A)
- CALM2 (calmodulin 2)
- EVI5 (ecotropic viral integration site 5)
- CANX (calnexin)
- SMNDC1 (survival motor neuron domain containing 1)
- LPP (LIM domain containing preferred translocation partner in lipoma)
- NIPBL (NIPBL cohesin loading factor)
- NAV2 (neuron navigator 2)
- SBF2 (SET binding factor 2)
- AHNAK (AHNAK nucleoprotein)
- CRIM1 (cysteine rich transmembrane BMP regulator 1)
- HJURP (Holliday junction recognition protein)
- BMP2K (BMP2 inducible kinase)
- PGK1 (phosphoglycerate kinase 1)
- CLIP1 (CAP-Gly domain containing linker protein 1)
- ERC1 (ELKS/RAB6-interacting/CAST family member 1)
- SET (SET nuclear proto-oncogene)
- PRELID2 (PRELI domain containing 2)
- P4HA1 (prolyl 4-hydroxylase subunit alpha 1)
- RBPJ (recombination signal binding protein for immunoglobulin kappa J region)
- ITGB1 (integrin subunit beta 1)
- ZCCHC7 (zinc finger CCHC-type containing 7)
- IBTK (inhibitor of Bruton tyrosine kinase)
- MTHFD1L (methylenetetrahydrofolate dehydrogenase (NADP+ dependent) 1 like)
- TMF1 (TATA element modulatory factor 1)
- PRKRIP1 (PRKR interacting protein 1)
- USP34 (ubiquitin specific peptidase 34)
- ENO1 (enolase 1)
- ZNF638 (zinc finger protein 638)
- LARS1 (leucyl-tRNA synthetase 1)
- VCL (vinculin)
- MXI1 (MAX interactor 1, dimerization protein)
- TPM4 (tropomyosin 4)
- WSB1 (WD repeat and SOCS box containing 1)
- RNF145 (ring finger protein 145)
- NPM1 (nucleophosmin 1)
- JMJD1C (jumonji domain containing 1C)
- ARL6IP1 (ARL6 interacting reticulophagy regulator 1)
- SNX14 (sorting nexin 14)
- SDK1 (sidekick cell adhesion molecule 1)
- ARHGAP5 (Rho GTPase activating protein 5)
- KIF5B (kinesin family member 5B)
- EPRS1 (glutamyl-prolyl-tRNA synthetase 1)
- RAB6A (RAB6A, member RAS oncogene family)
- ZMYM2 (zinc finger MYM-type containing 2)
- ANKRD36 (ankyrin repeat domain 36)
- PTBP2 (polypyrimidine tract binding protein 2)
- MINDY2 (MINDY lysine 48 deubiquitinase 2)
- TMEM65 (transmembrane protein 65)
- GOLGB1 (golgin B1)
- HNRNPU (heterogeneous nuclear ribonucleoprotein U)
- TRPM7 (transient receptor potential cation channel subfamily M member 7)
- SEC31A (SEC31 homolog A, COPII component)
- NGLY1 (N-glycanase 1)
- CRYBG3 (crystallin beta-gamma domain containing 3)
- AUH (AU RNA binding methylglutaconyl-CoA hydratase)
- CALU (calumenin)
- INPP4B (inositol polyphosphate-4-phosphatase type II B)
- ANKRD12 (ankyrin repeat domain 12)
- ANXA1 (annexin A1)
- PTTG1IP (PTTG1 interacting protein)
- HILPDA (hypoxia inducible lipid droplet associated)
- ASPH (aspartate beta-hydroxylase)
- FAT1 (FAT atypical cadherin 1)
- TMEM41B (transmembrane protein 41B)
- SQSTM1 (sequestosome 1)
- PHF3 (PHD finger protein 3)
- RSL1D1 (ribosomal L1 domain containing 1)
- BABAM2 (BRISC and BRCA1 A complex member 2)
- PICALM (phosphatidylinositol binding clathrin assembly protein)
- TMEM14B (transmembrane protein 14B)
- TJP1 (tight junction protein 1)
- RHBDD1 (rhomboid domain containing 1)
- YEATS2 (YEATS domain containing 2)
- TAF15 (TATA-box binding protein associated factor 15)
- ERO1A (endoplasmic reticulum oxidoreductase 1 alpha)
- NF1 (neurofibromin 1)
- NUCKS1 (nuclear casein kinase and cyclin dependent kinase substrate 1)
- IL6ST (interleukin 6 cytokine family signal transducer)

Decreased expression (100):
- PKM (pyruvate kinase M1/2)
- PDE4D (phosphodiesterase 4D)
- EEF2 (eukaryotic translation elongation factor 2)
- RPL35A (ribosomal protein L35a)
- EGFR (epidermal growth factor receptor)
- LOC112694756 (uncharaterized LOC112694756)
- POTEF (POTE ankyrin domain family member F)
- RPLP1 (ribosomal protein lateral stalk subunit P1)
- FOXP1 (forkhead box P1)
- RPL11 (ribosomal protein L11)
- ZFAND3 (zinc finger AN1-type containing 3)
- SPRY4 (sprouty RTK signaling antagonist 4)
- RPS6 (ribosomal protein S6)
- ALDH1A2 (aldehyde dehydrogenase 1 family member A2)
- ACTG1 (actin gamma 1)
- RPS19 (ribosomal protein S19)
- SLC38A2 (solute carrier family 38 member 2)
- SHC1 (SHC adaptor protein 1)
- BMP10 (bone morphogenetic protein 10)
- RPS24 (ribosomal protein S24)
- RPS8 (ribosomal protein S8)
- SSBP2 (single stranded DNA binding protein 2)
- RPL23 (ribosomal protein L23)
- EEF1G (eukaryotic translation elongation factor 1 gamma)
- RPL19 (ribosomal protein L19)
- HEG1 (heart development protein with EGF like domains 1)
- RPL13A (ribosomal protein L13a)
- TMSB10 (thymosin beta 10)
- RPL34 (ribosomal protein L34)
- RTN4 (reticulon 4)
- RPL36 (ribosomal protein L36)
- EIF1 (eukaryotic translation initiation factor 1)
- SLC7A1 (solute carrier family 7 member 1)
- HDAC9 (histone deacetylase 9)
- HSP90AA1 (heat shock protein 90 alpha family class A member 1)
- RPL3 (ribosomal protein L3)
- UBE2D3 (ubiquitin conjugating enzyme E2 D3)
- CYB5B (cytochrome b5 type B)
- EEF1A1 (eukaryotic translation elongation factor 1 alpha 1)
- ZNF438 (zinc finger protein 438)
- EIF2AK2 (eukaryotic translation initiation factor 2 alpha kinase 2)
- RPL28 (ribosomal protein L28)
- NFKBIA (NFKB inhibitor alpha)
- STAT1 (signal transducer and activator of transcription 1)
- GNB1 (G protein subunit beta 1)
- RPL37A (ribosomal protein L37a)
- TAPBP (TAP binding protein)
- OSMR (oncostatin M receptor)
- SEPTIN9 (septin 9)
- PRUNE2 (prune homolog 2 with BCH domain)
- ENO2 (enolase 2)
- TFG (trafficking from ER to golgi regulator)
- CCNL1 (cyclin L1)
- EML4 (EMAP like 4)
- PHF14 (PHD finger protein 14)
- CELF1 (CUGBP Elav-like family member 1)
- PRDX2 (peroxiredoxin 2)
- S100A9 (S100 calcium binding protein A9)
- FMN1 (formin 1)
- GSE1 (Gse1 coiled-coil protein)
- RPL26 (ribosomal protein L26)
- HMGA1 (high mobility group AT-hook 1)
- PDE7B (phosphodiesterase 7B)
- FHAD1 (forkhead associated phosphopeptide binding domain 1)
- RPS4X (ribosomal protein S4 X-linked)
- TXNRD1 (thioredoxin reductase 1)
- PARP14 (poly(ADP-ribose) polymerase family member 14)
- GLI3 (GLI family zinc finger 3)
- HNRNPD (heterogeneous nuclear ribonucleoprotein D)
- EIF4G2 (eukaryotic translation initiation factor 4 gamma 2)
- HNRNPA2B1 (heterogeneous nuclear ribonucleoprotein A2/B1)
- RIGI (RNA sensor RIG-I)
- PIWIL1 (piwi like RNA-mediated gene silencing 1)
- IFI6 (interferon alpha inducible protein 6)
- MSI2 (musashi RNA binding protein 2)
- RPS3 (ribosomal protein S3)
- ANKRD11 (ankyrin repeat domain 11)
- CNOT2 (CCR4-NOT transcription complex subunit 2)
- MLIP (muscular LMNA interacting protein)
- DIAPH1 (diaphanous related formin 1)
- ACTN4 (actinin alpha 4)
- PSME4 (proteasome activator subunit 4)
- ZBTB20 (zinc finger and BTB domain containing 20)
- PITPNB (phosphatidylinositol transfer protein beta)
- ZNFX1 (zinc finger NFX1-type containing 1)
- HUWE1 (HECT, UBA and WWE domain containing E3 ubiquitin protein ligase 1)
- ATP5F1B (ATP synthase F1 subunit beta)
- NAMPT (nicotinamide phosphoribosyltransferase)
- RUNX1 (RUNX family transcription factor 1)
- RPL5 (ribosomal protein L5)
- ABCC4 (ATP binding cassette subfamily C member 4 (PEL blood group))
- GTF2F2 (general transcription factor IIF subunit 2)
- IFI16 (interferon gamma inducible protein 16)
- PARD3B (par-3 family cell polarity regulator beta)
- RPS16 (ribosomal protein S16)
- RPL12 (ribosomal protein L12)
- XRN2 (5'-3' exoribonuclease 2)
- FBLN2 (fibulin 2)
- RPRD2 (regulation of nuclear pre-mRNA domain containing 2)
- ECT2 (epithelial cell transforming 2)
